Set: CPC015 A375 6H-ivermectin-10.0
Species: Homo sapiens
Database: Enrichr library LINCS L1000 Chem Pert
Set type: genes differentially expressed after treatment with a drug or compound
Resource: https://clue.io/

Up-regulated or higher (62):
- AAK1 (AP2 associated kinase 1)
- ADARB1 (adenosine deaminase RNA specific B1)
- ADCY2 (adenylate cyclase 2)
- ADCYAP1 (adenylate cyclase activating polypeptide 1)
- ADH5 (alcohol dehydrogenase 5 (class III), chi polypeptide)
- ALDH3A1 (aldehyde dehydrogenase 3 family member A1)
- AP2S1 (adaptor related protein complex 2 subunit sigma 1)
- APOE (apolipoprotein E)
- ARHGEF6 (Rac/Cdc42 guanine nucleotide exchange factor 6)
- ASAP2 (ArfGAP with SH3 domain, ankyrin repeat and PH domain 2)
- ASRGL1 (asparaginase and isoaspartyl peptidase 1)
- B9D2 (B9 domain containing 2)
- BDKRB2 (bradykinin receptor B2)
- C11orf71 (chromosome 11 open reading frame 71)
- C2CD5 (C2 calcium dependent domain containing 5)
- C5 (complement C5)
- CACNA1I (calcium voltage-gated channel subunit alpha1 I)
- CAPN10 (calpain 10)
- CCDC59 (coiled-coil domain containing 59)
- CCL25 (C-C motif chemokine ligand 25)
- CDH3 (cadherin 3)
- CDHR1 (cadherin related family member 1)
- CDK10 (cyclin dependent kinase 10)
- CEBPD (CCAAT enhancer binding protein delta)
- CEP76 (centrosomal protein 76)
- CHD8 (chromodomain helicase DNA binding protein 8)
- CNOT8 (CCR4-NOT transcription complex subunit 8)
- CRY2 (cryptochrome circadian regulator 2)
- DNTTIP2 (deoxynucleotidyltransferase terminal interacting protein 2)
- EDNRB (endothelin receptor type B)
- FBXO9 (F-box protein 9)
- GMDS (GDP-mannose 4,6-dehydratase)
- GRID2 (glutamate ionotropic receptor delta type subunit 2)
- HSD17B11 (hydroxysteroid 17-beta dehydrogenase 11)
- IGFBP1 (insulin like growth factor binding protein 1)
- IGFBP2 (insulin like growth factor binding protein 2)
- IL27RA (interleukin 27 receptor subunit alpha)
- ITSN2 (intersectin 2)
- KIF5C (kinesin family member 5C)
- LLPH (LLP homolog, long-term synaptic facilitation factor)
- MNAT1 (MNAT1 component of CDK activating kinase)
- NCKAP1 (NCK associated protein 1)
- NOS3 (nitric oxide synthase 3)
- NOX4 (NADPH oxidase 4)
- NPHS1 (NPHS1 adhesion molecule, nephrin)
- PAIP1 (poly(A) binding protein interacting protein 1)
- PDIA6 (protein disulfide isomerase family A member 6)
- PLEKHH3 (pleckstrin homology, MyTH4 and FERM domain containing H3)
- PRCP (prolylcarboxypeptidase)
- PTK2B (protein tyrosine kinase 2 beta)
- PTPN21 (protein tyrosine phosphatase non-receptor type 21)
- SLC27A3 (solute carrier family 27 member 3)
- SMNDC1 (survival motor neuron domain containing 1)
- ST6GAL1 (ST6 beta-galactoside alpha-2,6-sialyltransferase 1)
- TIMM9 (translocase of inner mitochondrial membrane 9)
- TM4SF1 (transmembrane 4 L six family member 1)
- UBE2C (ubiquitin conjugating enzyme E2 C)
- URI1 (URI1 prefoldin like chaperone)
- UTP14A (UTP14A small subunit processome component)
- ZNF148 (zinc finger protein 148)
- ZNF821 (zinc finger protein 821)
- ZNF83 (zinc finger protein 83)

Down-regulated or lower (31):
ADAM17, ADGRE5, AP1M2, ASMTL, ATXN7L1, BNC2, C19orf53, CALCOCO1, CAPN9, CASP6, CCDC92, CCL18, CNOT6, COG7, COL18A1, CYP1A1, CYP2C9, DAG1, DDX27, DUSP7, EAF2, EGFR, ERN1, EZR, GALE,
GNL3L, GRIN1, HNRNPL, PPP2R5D, SNHG20, TERF2IP
